# YY1 Bone marrow pro-B cells Knockout GSE73534

Organism: Mus musculus
Source: Enrichr library RNA-Seq Disease Gene and Drug Signatures from GEO
Set type: genes differentially expressed between conditions of a GEO RNA-seq study
Resource: http://www.ncbi.nlm.nih.gov/geo/

Up-regulated or higher (499):
Cers6, Gm12896, S100a8, Cfl1, Stox2, Samd9l, Mki67, Msn, Hk2, Pi16, S100a9, Igf1r, Cd9, Anxa1, Plaur, Rasgrp4, Fn1, Setd2, Ly75, Cmah, Arid3a, Hnrnpa3, Ccl6, Anxa11, Cpne3,
Plxnc1, Atp6v1b2, Lcn2, Ero1a, Alox5, Sgms2, Chi3l1, Tuba4a, Pgam1, Arfgef1, Luc7l3, Klf2, Arid1a, Actg1, Cdc42, Mob1a, Sema4a, Tyrobp, Pglyrp1, Ubr4, Ptbp3, Wdfy3, Kpnb1, Hnrnpa2b1, Slfn4,
Anxa3, Serp1, Zmpste24, Nsd3, Sf1, Trrap, Vasp, Col1a2, Sorl1, Ftl1, Sp100, Cmtm6, Vcl, Iqgap1, Rsrp1, Fcgr3, Tkt, Coro1a, Ahnak, Gpi1, Add3, Snrnp200, mt-Co2, Agps, Mmp9,
Emilin2, Actb, Pxn, mt-Nd5, Cotl1, Ptpn1, Ccr2, Rab44, Nucleolin, Lpgat1, Arhgap30, Mxd1, Vim, mt-Nd1, Ywhaz, Gda, Ube2d3, Sat1, Erbin, Samhd1, BC005537, Rad21, Il18rap, Igsf6, Elovl6,
Pirb, Adam10, Pkm, Lars2, C5ar1, mt-Nd4, Itgb2l, Ctsk, Itgb2, Prdx5, Nhsl2, Ncf1, AW822252, Gabpb2, Actr3, H3c15, Plbd1, Dock5, Zfp36l2, Psap, Csf2ra, H2bc13, Lilrb4b, Rac2, Rnf213,
Csf3r, Abca13, Csf2rb, Cyrib, Lyn, Tet3, Baz1a, Rps6-ps4, Rpl18a, Klf6, Myo1g, Khsrp, Fosl2, Slc6a6, Dgat1, mt-Nd2, Anxa2, mt-Nd6, Hipk1, Pabpc1, Ssh2, B2m, Actr2, Pcbp2, Ly6c2,
Cd47, Hdc, Eif5a, Chil3, Tmx4, Zmiz1, Itpripl2, mt-Nd4l, Larp1, Fasn, Fos, Ncf4, Cd164, Abca7, Megf9, Emb, Smg1, Itgam, Diaph1, Rab3d, Ptprc, Mpeg1, Ep300, Ccnd3, Skap2,
Hck, Nrdc, Dstn, Pak2, Dmxl2, Slfn1, Lrrk2, Svil, S100a6, Cd300lf, Ldha, Ckap4, Slc40a1, Hmgn2, Kdm7a, Prrc2c, Grk2, Pnkp, Stat1, Slc71a2, Mgam, Cd177, Acap1, Dhx9, Hk3,
Zbtb7b, Ly6a2, Eif4g1, Ctsd, Gnai2, Hsp90aa1, Tmbim6, Anp32b, Nin, Pram1, Fgd3, Mettl9, Grk6, Ifitm3, Nfam1, Ccpg1, Lasp1, Gvin4, F5, GM15662, Fcnb, Rbms1, Syne1, Srcap, Lamp1,
Slfn2, Baz1b, Atp8b4, 6430548M08Rik, Kat6a, Cxcl12, Fpr2, Abcc5, Gsr, Pdzd8, Man2b1, Dusp1, Cd24a, Cd74, Atrn, Hcfc1, Apobr, Klf13, Prrc2a, Ngp, Lrp1, Srrm2, Itga2b, Igha, Apoe,
Wapl, Myo5a, Slk, Arpc5, Treml6, Birc6, Tln1, Hdlbp, Kmt2d, Ptprj, Tpm3, Snx18, Ctdsp1, Msrb1, Vcam1, Rac1, Lilrb4a, Tbc1d8, Hvcn1, Arcn1, Ccdc88b, Plac8, Hnrnpu, Utp20, Oas3,
Smarcc1, Nap1l1, Cxcr2, Ccr1, Hacd4, Ywhah, Cnn2, Nadk, Niban1, Rap1b, Cyba, Mdn1, Cbl, Lbr, Myo1f, Lyz2, Csgalnact2, Nudt4, Ltf, Kctd20, Leng8, Tmsb4x, Capzb, Selplg, Zfp207,
Fus, Prkcd, Plec, Itgal, mt-Nd3, Arhgdib, Ino80d, Fgd4, Mpo, Mtrnr2l7, Aldh2, Gvin1, Lsp1, Mcl1, Chd8, Alas1, Mat2a, Mtus1, Cap1, Glipr2, Soat1, Fgr, Tfdp1, Cnot1, Flna,
Rtn3, Gapdh, Dennd5a, Myl12b, Btg1, Mtpn, Sla, Xpo6, Lcp1, App, Actn4, Acap2, Rps26, Ppbp, Nbeal2, Retnlg, Cybb, Taldo1, Inpp4a, Api5, Ncf2, Edem1, Igfbp4, Rab27a, C3,
Picalm, Vsir, Serpinb1a, Actn1, Camp, Rab6a, G6pdx, Zfp106, Esyt1, Fam111a, Polr2a, Rps6ka1, Thbs1, Sun2, Csf1r, Lamp2, Pbx1, Atp6v0c, Stat3, 9930111J21Rik2, Fam107b, Xdh, Rhoa, mt-Co3, Rps3a3,
Plcg2, Slc2a3, Syne2, Gm15459, Fbxl5, Ogfrl1, Sirpa, Naa15, Cd52, Mybbp1a, Cdk6, mt-Co1, Spi1, Padi4, Copa, Capza1, Plek, Bin2, Elane, mt-Cytb, Rps3a2, Clec5a, Slc25a24, Ptpn6, Col1a1,
Arrb2, Arhgdia, Srrm1, Wfdc21, Cd44, Slc16a3, Kctd12, R3hdm4, Plp2, H2-D1, Ceacam1, Lyst, Mmp8, Wdr1, Notch2, Ppp2r5a, Stxbp5, Arpc2, F13a1, Eno1, Gmip, Trpm2, Lgals3, Fth1, Pgd,
Eif3a, Ly6g, Sort1, Aldoa, Atp11a, Arpc1b, Adpgk, Clec12a, Grn, Myh9, Zfp36, Kif21b, P4hb, Pag1, Lta4h, Hp, Larp4b, Rrbp1, Gsn, Zdhhc3, Ywhab, Phf20l1, Rpl23a, Ncoa4, Bltp1,
Prtn3, Ctsb, Ubap2l, Laptm5, Ago2, Gnb2, Ptpre, Nr3c1, Lrg1, Rflnb, Zyx, Ifitm6, Golim4, Degs1, Pfn1, Itgb3, Rab7, Cpd, Ankrd44, Mcemp1, Pten, Gm29216, Cd33, Fmnl1, Atp11b,
Dock8, Flot2, Fosb, Prg2, Atp2c1, Tmem38b, Mapk14, Itm2b, Adam8, Lrrc58, Arhgap45, Tgfbi, Ctsg, Itgb1, mt-Atp6, Arhgef1, Alox5ap, Lims1, Grina, Fes, Pygl, H1f4, Calm1, Sell

Down-regulated or lower (498):
Cracdl, Pclaf, 2900026A02Rik, Creb5, Ablim1, AC132444, Acp6, Acss1, Adgrg1, Aff3, Akap12, Akap9, Alas2, Anapc5, Ankrd33b, Anks1, Anp32a, Anp32e, Ap1ar, Apobec3, Aqp1, Arl5c, Arl6ip1, Arpp21, Atp13a3,
Atp1b3, Atp2b4, Atp5f1a, Atp5f1b, Atp8b2, B3gnt2, BC035044, Bcat1, Bcl7a, Bcr, Bfsp2, Bin1, Blnk, Bmal1, Bpgm, Brd2, Bst1, Btf3, C1galt1, Cacna1e, Cacna2d1, Calm3, Cat, Ccdc107, Ccnb1,
Cct3, Cd19, Cd36, Cd69, Cd79a, Cd79b, Cd93, Cdc25b, Cdkn1b, Cecr2, Cep250, Cerk, Chd2, Chd3, Chd4, Chd9, Chst3, Clic1, Clk1, Clta, Cmtm7, Cnbp, Cnot2, Cnp, Col27a1,
Cox7a2l, Cplx2, Cpt1a, Crip1, Csnk1a1, Csnk1g2, Ctnnb1, Cyth1, Dcaf8, Dck, Ddb1, Ddx5, Dgka, Dgkd, Dntt, Dock10, Dock2, Dpp4, Dpysl2, Drc7, Dut, Ebf1, Eef1a1, Eef1b2, Eef1g,
Eef2, Eef2k, Eif1ax, Eif2ak3, Eif3e, Eif3h, Eif4a1, Eif4b, Eif4h, Elf1, Elk4, Elof1, Emg1, Epb41, Epb42, Erg, Ets1, Evl, Ewsr1, Ezh2, Fam43a, Fam53b, Fbxl12, Fcho1, Fech,
Foxp1, Frmd6, Fryl, Gbp9, Gfra1, Gimap1, Gimap4, Gimap6, Glul, Gm10052, Gm10275, Gm10288, GM10715, GM10717, GM10718, GM10719, GM10720, GM10721, GM10722, GM10800, GM10801, GM11168, Gm12057, Gm15500, Gm17131,
Gm17132, Tarbp1, Gvin3, GM21738, GM21897, Gm28438, Gm37515, Gm42669, Gm42785, Gm42927, Gm45038, Gvin-ps6, Gm7536, Gmfg, Gpam, Gpat3, Gpd1l, Gpx1, Gypa, H1f0, H1f1, H1f2, H1f3, H1f5, H2-K1,
H2-Ob, H2-Q4, H2-Q6, H2ac11, H2ac12, H2ac13, H2ac15, H2ac20, H2ac25, H2ac4, H2ac6, H2ac7, H2bc11, H2bc12, H2bc14, H2bc3, H2bc4, H2bc6, H2bc8, H2bc18, H3f3a, H3f3b, H3c1, H3c10, H3c11,
H3c2, H3c3, H3c6, H3c7, H3c8, H4c1, H4c11, H4c12, H4c14, H4c16, H4c2, H4c3, H4c4, H4c6, H4c8, Hadha, Hba-a1, Hba-a2, Hbb-bs, Hbb-bt, Hdac7, Heg1, Hes6, H2ac10, H2ac22,
H4c17, H2ac18, H2ac19, Hjurp, Hmbs, Hmga1, Hmgb1, Hmgb3, Hnrnpa1, Hnrnpf, Hnrnph1, Hnrnpk, Hnrnpul1, Hp1bp3, Hsp90ab1, Hspa8, Idh2, Ighm, Igll1, Il16, Il7r, Impdh1, Inpp5d, Irag2, Itga4,
Itpkb, Itpr3, Kansl1l, Kcnn4, Klhl24, Klhl6, Lax1, Lef1, Ltb, Macroh2a1, Man1a, Map3k4, Map4k2, Map7, Marcks, Matr3, Mbnl1, Mcm5, Mcm6, Mdh1, Med13, Mef2c, Metap2, Mgat1, Mgat5,
Mindy2, Mkrn1, Mlec, Mmrn1, Mpp1, Msi2, Mta2, Mtdh, Mtf2, Mtss1, Mxd4, Myb, Myo1c, Myo7a, Mzb1, N4bp2, N4bp3, Naca, Nasp, Ncapd2, Niban3, Noct, Nono, Nop53, Nphs1,
Npm1, Ca2, Nucks1, Odc1, Oga, Ogt, Paics, Parp1, Pbxip1, Pck2, Pcmtd1, Pcna, Pde2a, Pde4b, Pebp1, Pfdn5, Pgls, Phgdh, Phip, Phldb3, Pign, Pik3ap1, Pik3cd, Pik3r1, Pkig,
Plcg1, Plekha2, Pou2af1, Ppia, Ppp1ca, Ppp1r16b, Ppp1r9b, Ppp2ca, Ppp6r1, Prdx2, Prep, Psmc3, Ptgr1, Ptma, Ptp4a3, Ptprcap, Ifi209, Rab3gap1, Rab43, Rabgap1l, Rack1, Rag1, Rag2, Ralbp1, Raly,
Ran, Rasa3, Rasgrp2, Rbm3, Rbm39, Rcsd1, Rdx, Rhd, Rnf187, Rpl10a, Rpl11, Rpl12, Rpl13a, Rpl14, Rpl18, Rpl21, Rpl22, Rpl23, Rpl26, Rpl27a, Rpl29, Rpl3, Rpl32, Rpl34, Rpl35,
Rpl35a, Rpl36, Rpl36al, Rpl37a, Rpl39, Rpl4, Rpl41, Rpl7, Rpl7a, Rpl8, Rpl9, Rplp0, Rplp1, Rplp2, Rps10, Rps11, Rps12-ps3, Rps13, Rps14, Rps15, Rps15a, Rps16, Rps17, Rps19, Rps2,
Rps20, Rps23-ps1, Rps24, Rps27, Rps27a, Rps28, Rps3, Rps3a1, Rps4x, Rps5, Rps6, Rps7, Rps8, Rps9, Rpsa, Sae1, Scap, Scn4b, Sdc4, Sec63, Selenop, Senp6, Serbp1, Serinc3, Serinc5,
Sft2d2, Sh3bgrl, Slamf6, Slc12a6, Slc16a1, Slc1a5, Slc25a37, Slc25a51, Slc30a5, Slc38a6, Slc4a1, Slc4a7, Slc60a1, Slit1, Smarca4, Smarcd2, Smtnl2, Snca, Snn, Snx2, Snx30, Sox4, Spata13, Spta1, Sptb,
Srsf1, Srsf3, St8sia4, Stambpl1, Stk4, Sub1, Susd1, Tapt1, Tasor, Tbc1d10c, Tcf3, Tcf4, Tent5c, Tet1, Tfdp2, Tifa, Tmcc2, Tmem106b, Tmem132e, Tnfrsf19, Tnfsf10, Top1, Top2a, Top2b, Tra2b,
Trim10, Trp53i11, Trp53inp1, Tspan13, Tubb4b, Txnip, Ubc, Ube2o, Ucp2, Uhrf1, Urod, Usp15, Usp24, Usp7, Utrn, Vpreb1a, Vpreb3, Wdfy4, Wdr6, Xkrx, Xpo7, Xrcc6, Zfp638

Study: GSE73534
